Organism: Homo sapiens
Source: Enrichr library RNAseq Automatic GEO Signatures Human
Set type: genes differentially expressed between conditions of a GEO RNA-seq study

Up-regulated or higher (250):
DNAJC6, UACA, BAK1, ATP2C1, NHERF2, SH3RF1, THEMIS, SLC7A2, EDC4, MOK, PVR, APLP1, PKP4, SPP1, NOL6, TUSC3, FKRP, DAPK3, HBEGF, P2RX5, CCDC144A, LRRFIP1, SYT1, RASAL2, C8orf34,
PLPPR2, NRCAM, JKAMP, ATP10D, EGFEM1P, HHIP, LETM1, CCL26, ASL, IPPK, ATP13A3, PLOD3, NR3C2, ASB18, HOXB2, LIF, MFSD12, MYOCD, LRCH4, MICA, ARHGAP31, NPAS1, CTPS1, GBF1, SMG1P1,
TNFRSF10D, ANKRD30B, RGS7, IRF6, TBC1D24, FOCAD, SLC16A2, NCKAP5, PRSS53, ARSJ, SUSD1, SERPINB2, OSTM1, LRRC32, PLCB3, BP-21264C1.1, MAPRE3, ECE1, MTCO1P28, EGF, TUBB2A, KIRREL3, CHSY3, SRGN, MS4A7,
ERMN, GP5, PCDHGA8, MAP6D1, TMEM106A, DOCK10, ZNF432, MYEF2, DPP3, ARHGEF28, PICALM, NOCT, SMURF1, BDNF, GALNT3, GRAMD4P7, DHX40P1, MT-ND4L, EDN1, ARSB, XKR6, DIAPH3, ITIH3, ANKRD1, NRK,
ENTREP1, STC2, SIL1, HK2P1, DIRAS2, NPIPB4, KCNH1, CHPF2, PCYOX1L, CEMIP2, MICAL3, PSG6, RP11-101E5.7, LRWD1, CEP170B, TFAP2A, SIRT7, XYLT2, LMF2, TRPM4, LTF, ACOX3, HOXB3, SLX4, MYH14,
CHST11, ARSL, HOXB5, POFUT2, XPO6, RPN2, ZNF274, MACIR, NOMO1, ASAP1, CDK7, CLPTM1L, PPP1R13L, RELT, SLC1A1, NCLN, VARS1, GRIK2, ACOT7, HGD, PFKP, GALNT7, ANKRD13A, SH3RF2, WASH7P,
PHLDA2, MPZL3, DPF1, CES1, TMEM51, NOTCH3, KCNK6, TPRXL, INHBB, TFPI2, FOXE1, EPGN, PKD1L1, RNF223, UBASH3B, HOXB4, CD151, ADAMTS7P3, DMD, BTN2A1, MYORG, GP2, FOXC2, ADAM9, CHFR,
SLC25A22, TMEM217, ATP7B, HACD2, ZNF841, RP11-219A15.1, RP11-494K3.2, CKAP4, ITGA3, SLC2A6, ENPP4, DUXAP9, PSG5, RP11-358L22.2, SIPA1L1, PTPRJ, C2CD2L, FLNC, LNPEP, RP11-15G8.1, ITFG1, ADGRE5, HOXB6, TRAK2, PAPSS2,
PLXNA3, MFSD11, NOMO2, RBM6, NRXN3, NPY4R, NCOA7, GADD45A, LYN, MARK1, FAM219A, DGKI, PIGS, NACC1, NUAK2, CXADRP3, B3GAT3, ERLEC1, EMC1, AP1B1, HOXB7, INTU, MYOZ1, KCTD20, MTND6P3,
NEFM, DUXAP8, STAT4, FAM162B, FH, DYNC1I1, TPST2, PRR14L, CALU, UGGT1, WNK4, QPCTL, TRIO, C11orf24, MFAP3L, APBA2, PSG9, DSG3, CRIM1, TFEC, APMAP, KIF1C, SLFNL1, ARHGDIB, ULBP2

Down-regulated or lower (250):
AC010468.1, AC092651.1, ADAM33, ALPK1, ANKRD29, ANKRD65, ARHGEF3, ARPIN, ATF1, B3GALT5, B4GALNT4, BCL2A1, BCL2L11, BEND6, BICC1, BICRAL, BMF, C10orf105, C14orf132, C1GALT1, C1QL3, C3orf80, C6orf120, CAMK1D, CAPG,
CATSPER3, CCDC117, CCDC28A, CCDC71L, CCNB1IP1, CDKN1C, CHI3L1, CIITA, CILP, CMTM3, CNRIP1, COL24A1, COMMD3-BMI1, CPNE5, CPZ, CRYBG1, CTC-484M2.1, CTD-2073O6.1, CTD-2545G14.7, CTD-2576F9.1, CTNNBIP1, CYB5R5, CYGB, CYTL1, DIS3L,
DNAJC15, DNAJC19, DPYD, DRC10, EAPP, EEF1A1P1, EEF1A1P10, EEF1A1P11, EEF1A1P12, EEF1A1P13, EEF1A1P14, EEF1A1P16, EEF1A1P17, EEF1A1P19, EEF1A1P24, EEF1A1P25, EEF1A1P26, EEF1A1P28, EEF1A1P29, EEF1A1P3, EEF1A1P30, EEF1A1P36, EEF1A1P4, EEF1A1P6, EEF1A1P7,
EEF1A1P9, EIF3E, EIF3L, EIF4B, EIF4BP7, EMP1, ETV1, FAM86B2, FANCL, FBLN2, FCGR2A, FMN1, FRAT1, FTH1P20, FTH1P5, FTLP2, FUZ, G0S2, GLI3, GPD1L, GPNMB, GPR78, GPR88, GSC, HAND2,
HAUS6P3, HBP1, HNRNPA0, HOXA13, HOXC10, HOXC11, HOXC4, HOXC9, IFI16, IFT52, IGBP1, IGF2BP3, IGFLR1, IGSF5, IL17RB, IL7, INSRR, JDP2, JUND, KCNJ15, KCNK1, KCTD2, LBX2, LRRTM2, MACROD1,
MESP2, METTL9, MFAP4, MIMS2, MOCOS, MRPL45, MSX1, MT1M, MX1, MYO15B, N4BP2, NEMP2, NOP53, NSMCE1, NTNG1, NTRK1, ODAD3, PARVB, PCDHB15, PCOLCE, PDCD7, PENK, PEX5L, PKDREJ, PLB1,
PLEKHF1, PLTP, POU6F1, PPT2-EGFL8, PRMT6, PRTFDC1, PSIP1, PTER, PTPRU, QNG1, RAB3IL1, RAD1, RAP1BP1, RARRES2, RBPJ, RFTN2, RIMS4, RIPOR3, RNASEH2B, RP1-241P17.4, RP11-133K1.1, RP11-278L15.6, RP11-603J24.9, RP11-677M14.5, RP11-96O20.4,
RP3-337H4.6, RP4-612B15.2, RPL10, RPL12, RPL13, RPL13A, RPL15, RPL17, RPL18, RPL19, RPL22, RPL26, RPL28, RPL30, RPL31, RPL32, RPL37, RPL3P1, RPL6P27, RPL7, RPS11, RPS14, RPS23, RPS27, RPS3AP47,
RPS4X, RPS6, RPS8, RPS9, RSL24D1, RSRC1, RTL6, SAP30L, SERPINF1, SETBP1, SFRP2, SHF, SHOX2, SIX1, SIX4, SLC1A3, SLC25A26, SLC5A3, SLC7A7, SNX9, SOCS3, SOHLH2, SP1, SPATA7, SPRED2,
SYT7, TBC1D16, TBX15, TFDP2, TGIF1, TMEM119, TMEM200B, TNFRSF19, TNFSF12-TNFSF13, TPT1, TRIB1, TRIM2, UBE2D1, UBE2E3, USP51, VPS51, WBP1L, WDR19, WDR27, YPEL1, ZBTB44, ZNF204P, ZNF214, ZNF358, ZNF883

Gene list: Tgfβ1-Mediated Mesenchymal Stromal Mds GSE107490 3
Study: GSE107490
